# CAMKK1

Organism: Homo sapiens
Source: CM4AI KOLF21J CRISPRi Gene Perturbation Atlas, Harmonizome

Up-regulated genes (233):
EVI2A, SUSD2, SCNN1B, IGFL4, ARHGAP36, RAB36, FMOD, OVGP1, SMIM45, SWT1, CENPO, CRH, UMOD, ZC3H12D, RUNDC3B, ZAR1, SETMAR, OR56A1, GAD2, CCN5, COX6A2, XKRX, BIRC3, DRD1, SIPA1,
DDC, PCDHGA12, SCIN, PLAAT2, SLC15A5, CADM4, F13A1, MSLN, SLC5A8, BTN1A1, COX7A1, NPFF, DPAGT1, ASTN1, OR8D4, C22orf31, OGFOD1, MUC16, PRR15L, RNF17, TOPAZ1, ATXN7L1, GLMN, MEIG1, CD160,
MIA3, COX4I2, FAM161B, BDKRB1, CRACDL, ELOA2, CEP41, CCDC78, TNFRSF12A, NEUROD1, NRAP, TBX10, ANXA1, HTR3B, CMKLR2, KDM4D, C20orf204, MIP, NUDT4B, TBC1D8B, TCP11L1, ADGRA2, NPIPA1, TMC3, NOCT,
LGI1, ADPRHL1, DNAH12, STRADB, FOXN4, PLD5, ART4, MMP10, SPDEF, IARS2, FAM81B, DLX4, APOA1, TNFRSF9, PCDH12, NEGR1, EFCAB12, SPATA22, C2CD4A, ICE1, C2orf80, SMARCA2, PLA2G5, LCK, RPS6,
GALR3, MCU, MDGA1, FOSB, SP7, SLC5A9, NHERF4, SLC38A8, SOAT2, ABCG5, OR7D2, TPM2, CDK1, NKX6-2, ATAD5, CAPNS2, ERN1, GPR149, PNLDC1, CHRD, TRIM7, RD3, ANGPTL5, ACER1, CHKA,
PLCZ1, PRAP1, PON1, NPIPA2, VSIG10L2, USP18, GUCY1B1, ADTRP, ZNF816, SHE, SLC30A10, NOTCH2NLB, OST4, DEFB134, RPL36, CITED1, GPN1, MUC20, C10orf71, ISM2, CELA2B, CLRN2, SLC28A1, DENND2B, TBX20,
NANOS3, TSNAXIP1, CGNL1, ZNF705D, CD72, PDGFRL, TEX101, OR10A4, CELF6, NOTCH4, FBXO17, COL15A1, FAS, RSPO1, ONECUT3, PLB1, SPATA16, PITPNA, FGD2, ST18, ASB12, APOBEC3A, TMEM123, GSC2, KCNH4,
RSPH10B2, PRSS36, NDP, DIPK1C, NR4A3, LRIT3, MPST, CABP4, CENPQ, BANK1, GOLGA8K, COLEC10, CRYGN, FNDC8, SERPINB8, CLEC4C, TMEM132E, C6orf118, PLK5, TBXA2R, TSKS, SLC27A6, ZC3H11C, NOC2L, NCCRP1,
APOF, PADI6, ENPP6, C20orf144, UPK3A, IRX3, IL6, PCDHGB4, FAM3D, ENOSF1, TNFRSF6B, ANKRD53, IER5L, KRT17, FAM89A, SNF8, AIPL1, CFC1, CYS1, FPR1, STIMATE, VCX3B, PIM1, NOTCH2NLR, RECQL5,
ACTL8, KIAA1210, CAGE1, CDH19, INHBC, FBXO39, EIF3CL, CCDC92
